CPC006 SW948 6H-BRD-K56477805-10.0
Homo sapiens, Enrichr library LINCS L1000 Chem Pert

Set type: genes differentially expressed after treatment with a drug or compound
Resource: https://clue.io/

Up-regulated or higher (50):
- AASS (aminoadipate-semialdehyde synthase)
- ADA (adenosine deaminase)
- ARHGAP28 (Rho GTPase activating protein 28)
- ARHGAP33 (Rho GTPase activating protein 33)
- ARHGEF10 (Rho guanine nucleotide exchange factor 10)
- AXIN1 (axin 1)
- BAG3 (BAG cochaperone 3)
- BET1 (Bet1 golgi vesicular membrane trafficking protein)
- BNIP3 (BCL2 interacting protein 3)
- CDK10 (cyclin dependent kinase 10)
- CEP72 (centrosomal protein 72)
- DIMT1 (DIM1 rRNA methyltransferase and ribosome maturation factor)
- DTNA (dystrobrevin alpha)
- ECEL1 (endothelin converting enzyme like 1)
- ELOVL6 (ELOVL fatty acid elongase 6)
- HAVCR1 (hepatitis A virus cellular receptor 1)
- HBB (hemoglobin subunit beta)
- IDH3B (isocitrate dehydrogenase (NAD(+)) 3 non-catalytic subunit beta)
- IFT74 (intraflagellar transport 74)
- ING1 (inhibitor of growth family member 1)
- ITCH (itchy E3 ubiquitin protein ligase)
- ITGA2B (integrin subunit alpha 2b)
- ITGA5 (integrin subunit alpha 5)
- ITGB4 (integrin subunit beta 4)
- ITIH3 (inter-alpha-trypsin inhibitor heavy chain 3)
- KAT8 (lysine acetyltransferase 8)
- KCND3 (potassium voltage-gated channel subfamily D member 3)
- KDM5B (lysine demethylase 5B)
- KRT31 (keratin 31)
- LAMB4 (laminin subunit beta 4)
- LAMP2 (lysosome associated membrane protein 2)
- LHX1 (LIM homeobox 1)
- LMF2 (lipase maturation factor 2)
- MEIS3P1 (Meis homeobox 3 pseudogene 1)
- MIA2 (MIA SH3 domain ER export factor 2)
- MT1G (metallothionein 1G)
- MYO10 (myosin X)
- NBR1 (NBR1 autophagy cargo receptor)
- NCR3 (natural cytotoxicity triggering receptor 3)
- PATJ (PATJ crumbs cell polarity complex component)
- PLEKHH3 (pleckstrin homology, MyTH4 and FERM domain containing H3)
- PPFIBP2 (PPFIB scaffold protein 2)
- PPIA (peptidylprolyl isomerase A)
- PPM1G (protein phosphatase, Mg2+/Mn2+ dependent 1G)
- RAB14 (RAB14, member RAS oncogene family)
- TM4SF1 (transmembrane 4 L six family member 1)
- TM9SF2 (transmembrane 9 superfamily member 2)
- WASHC3 (WASH complex subunit 3)
- ZNF821 (zinc finger protein 821)
- ZNF83 (zinc finger protein 83)

Down-regulated or lower (45):
AAK1 ABHD2 ADGRB3 ADM AK2 AKR1C1 ALDH18A1 ANXA11 AP3S2 APOC4 ARHGDIA ASGR2 ATP9A AZI2 BAX BCAT1 BDH2 BMP2K C6orf62 CACNB1 CCDC81 CCL5 CD6 CDK16 CHI3L1
CLCN7 CLN5 COPS8 DBP DDX19A EEF1D EFCAB11 EHMT1 EIF1AX EPAS1 EPHB3 ERBB3 GAR1 HCG4B HROB IKBKE MYL9 OXA1L PRKAR1B SKP1
